Organism: Homo sapiens
Source: Harmonizome dataset LINCS L1000 CMAP Signatures of Differentially Expressed Genes for Small Molecules
Set type: small molecule perturbation
Association: gene-small molecule associations by differential expression of gene following small molecule perturbation
Measurement: gene expression by L1000 assay

Increased expression (64):
1060P11.3, ABCC3, ABCG2, ACP3, ALDH1A2, ALOX5, ARG2, ARHGAP6, ARMCX2, BHLHE41, CD38, CD40, CDK5RAP3, CHI3L1, CX3CR1, CYP1B1, DDIT4, DEPP1, DNM1L, EDNRB, FABP7, FADS1, FADS2, FN1, GSDMB,
HAPLN1, HERPUD1, HMOX1, HSPA1A, HSPA6, LOC100505650, LTB, LXN, MAP7, MARCKS, MATN2, MCAM, MINDY1, MKNK1, NEFH, NTS, OLFM4, PLA2G2A, PLAAT3, PLPP1, PLPP3, PPIC, PRAME, PRKD1, PTN,
QPCT, RCAN1, RFX5, RNF128, SLC2A6, SPON1, TBX3, TFPI2, TMEM255A, TNFAIP2, TNFAIP6, TRIM2, UCP2, VEGFA

Decreased expression (32):
RAB11FIP1, PLEC, KRT6A, POLR2L, CALB1, GPRC5A, RRS1, POSTN, CDCA4, PPIF, UBE2E3, ZNF586, FOLR1, MYCN, TOR1A, IFITM1, ATP9A, IFITM2, SDC1, ASPN, FBN1, DSP, SPRR1B, GSTA1, GOLM1,
CRISP3, HACD3, C4BPA, EIF4G1, CADM1, EPB41L4B, PEG10

Set: BRD-K94544211_-666_MCF7_6.0_h_10.0_um
